# BF-76-AO03_0.01uM

Organism: Homo sapiens
Source: Harmonizome dataset NIBR DRUG-seq U2OS MoA Box Gene Expression Profiles
Set type: drug perturbation
Association: gene-drug perturbation associations by differential expression of gene following drug perturbation
Measurement: gene expression by RNA-seq

Dose=0.01uM, ML SA1 (Novartis, 2880983)

Increased expression (16):
- LDHB (lactate dehydrogenase B)
- BLVRB (biliverdin reductase B)
- RPL11 (ribosomal protein L11)
- LGALS1 (galectin 1)
- NDUFB11 (NADH:ubiquinone oxidoreductase subunit B11)
- UQCR10 (ubiquinol-cytochrome c reductase, complex III subunit X)
- COX4I1 (cytochrome c oxidase subunit 4I1)
- RPL12 (ribosomal protein L12)
- UBE2T (ubiquitin conjugating enzyme E2 T)
- BATF (basic leucine zipper ATF-like transcription factor)
- SNRPD3 (small nuclear ribonucleoprotein D3 polypeptide)
- COX5B (cytochrome c oxidase subunit 5B)
- PSMB3 (proteasome 20S subunit beta 3)
- SNRPD2 (small nuclear ribonucleoprotein D2 polypeptide)
- SRP14 (signal recognition particle 14)
- FAU (FAU ubiquitin like and ribosomal protein S30 fusion)

Decreased expression (2):
ADAM19 EHMT1

Link: https://pubchem.ncbi.nlm.nih.gov/compound/2880983
